BRD-K89692698_-666_A375_6.0_h_160.0_um
Homo sapiens, Harmonizome dataset LINCS L1000 CMAP Signatures of Differentially Expressed Genes for Small Molecules

Set type: small molecule perturbation
Association: gene-small molecule associations by differential expression of gene following small molecule perturbation
Measurement: gene expression by L1000 assay

Increased expression (7):
- 1060P11.3
- CHAC1 (ChaC glutathione specific gamma-glutamylcyclotransferase 1)
- WDR45 (WD repeat domain 45)
- ASNS (asparagine synthetase (glutamine-hydrolyzing))
- DUSP4 (dual specificity phosphatase 4)
- TP53 (tumor protein p53)
- IGF1R (insulin like growth factor 1 receptor)

Decreased expression (3):
SDC2 KLF9 HES1
